# LJP005 SKBR3 24H-CGP-60474-0.37

Organism: Homo sapiens
Source: Enrichr library LINCS L1000 Chem Pert
Set type: genes differentially expressed after treatment with a drug or compound
Resource: https://clue.io/

Up-regulated or higher (115):
CKB, VWA5A, ISG15, ITM2C, ECM1, CFD, ATF3, NFAT5, STC1, ALDH1A3, IL6ST, METRN, STK26, MMP9, IL2RG, PIK3R1, PLOD2, MXRA7, FOXC1, PRR7, MT1E, CAV1, SCD, SLC26A2, SSH1,
TFPI, ABCA1, MAOA, CLC, SORBS2, GUK1, VEGFA, ITGAV, AGT, FABP5, CCND2, NUDT11, GOLGA8B, ATG12, GREM1, BAG2, IFITM1, RHOQ, RBP4, NRIP3, ALDH5A1, GSTO1, CCNG1, IGFBP7, CDH3,
NR4A2, FNDC3B, CBR3, TNFAIP3, MAP4K4, MICA, MBP, RETREG1, F12, FHL1, CHPT1, EGR1, FOS, MSN, DSP, HMGN4, MATN2, CSTA, ESR1, MT1F, GOLGA8A, ITM2A, CLEC11A, SATB2, PBLD,
C6orf62, MT1M, LAMC2, RHOV, IGFBP3, MAN1A1, LCN2, YPEL5, NME4, EMP3, PERP, DEPTOR, PAMR1, LOXL1, TFPI2, DEFB1, HACD1, IFI27, ERBB4, MS4A3, ANXA1, STC2, MICB, DUSP2, SERPINE2,
LGMN, TUSC3, BPGM, FOSB, SERPINB2, EYA2, ACOX2, SLC25A14, LAMP3, ENC1, TGFA, ADD3, MED13L, LTBP2, CAPG

Down-regulated or lower (91):
- ADGRG2 (adhesion G protein-coupled receptor G2)
- ALCAM (activated leukocyte cell adhesion molecule)
- ALDH1A1 (aldehyde dehydrogenase 1 family member A1)
- ANXA2 (annexin A2)
- APEX1 (apurinic/apyrimidinic endodeoxyribonuclease 1)
- ARFIP2 (ARF interacting protein 2)
- ATP1A1 (ATPase Na+/K+ transporting subunit alpha 1)
- ATP1B1 (ATPase Na+/K+ transporting subunit beta 1)
- ATP2A3 (ATPase sarcoplasmic/endoplasmic reticulum Ca2+ transporting 3)
- ATP8A1 (ATPase phospholipid transporting 8A1)
- B4GALT5 (beta-1,4-galactosyltransferase 5)
- BASP1 (brain abundant membrane attached signal protein 1)
- BLMH (bleomycin hydrolase)
- CANT1 (calcium activated nucleotidase 1)
- CASC3 (CASC3 exon junction complex subunit)
- CD24 (CD24 molecule)
- CD40 (CD40 molecule)
- CD55 (CD55 molecule (Cromer blood group))
- CDC20 (cell division cycle 20)
- CDC25B (cell division cycle 25B)
- CSE1L (chromosome segregation 1 like)
- CSTF1 (cleavage stimulation factor subunit 1)
- CX3CR1 (C-X3-C motif chemokine receptor 1)
- DLK1 (delta like non-canonical Notch ligand 1)
- DNAJB1 (DnaJ heat shock protein family (Hsp40) member B1)
- EIF2S2 (eukaryotic translation initiation factor 2 subunit beta)
- EXT1 (exostosin glycosyltransferase 1)
- EZH2 (enhancer of zeste 2 polycomb repressive complex 2 subunit)
- G3BP1 (G3BP stress granule assembly factor 1)
- GAS1 (growth arrest specific 1)
- GDI2 (GDP dissociation inhibitor 2)
- GPD1L (glycerol-3-phosphate dehydrogenase 1 like)
- HK1 (hexokinase 1)
- HSP90AA1 (heat shock protein 90 alpha family class A member 1)
- HSPA1A (heat shock protein family A (Hsp70) member 1A)
- HSPA8 (heat shock protein family A (Hsp70) member 8)
- HSPH1 (heat shock protein family H (Hsp110) member 1)
- ICMT (isoprenylcysteine carboxyl methyltransferase)
- IGL (immunoglobulin lambda locus)
- INHBB (inhibin subunit beta B)
- JPT2 (Jupiter microtubule associated homolog 2)
- KRT7 (keratin 7)
- LPIN2 (lipin 2)
- MAGEA3 (MAGE family member A3)
- MAGEA6 (MAGE family member A6)
- MSL1 (MSL complex subunit 1)
- MSMB (microseminoprotein beta)
- MTUS1 (microtubule associated scaffold protein 1)
- MYBPC1 (myosin binding protein C1)
- NEFH (neurofilament heavy chain)
- NEFL (neurofilament light chain)
- NET1 (neuroepithelial cell transforming 1)
- NOL11 (nucleolar protein 11)
- NUCKS1 (nuclear casein kinase and cyclin dependent kinase substrate 1)
- NUP85 (nucleoporin 85)
- OPN3 (opsin 3)
- P3H2 (prolyl 3-hydroxylase 2)
- PACSIN2 (protein kinase C and casein kinase substrate in neurons 2)
- PBX1 (PBX homeobox 1)
- PEG10 (paternally expressed 10)
- PIP (prolactin induced protein)
- PLEKHM1 (pleckstrin homology and RUN domain containing M1)
- PNP (purine nucleoside phosphorylase)
- PSMD3 (proteasome 26S subunit, non-ATPase 3)
- RAB22A (RAB22A, member RAS oncogene family)
- RAE1 (ribonucleic acid export 1)
- RET (ret proto-oncogene)
- SCAND1 (SCAN domain containing 1)
- SLC16A3 (solute carrier family 16 member 3)
- SLC2A1 (solute carrier family 2 member 1)
- SMCO4 (single-pass membrane protein with coiled-coil domains 4)
- SOX9 (SRY-box transcription factor 9)
- SPINK1 (serine peptidase inhibitor Kazal type 1)
- ST7 (suppression of tumorigenicity 7)
- STAU1 (staufen double-stranded RNA binding protein 1)
- STIP1 (stress induced phosphoprotein 1)
- SYNGR2 (synaptogyrin 2)
- TBL2 (transducin beta like 2)
- TIMM9 (translocase of inner mitochondrial membrane 9)
- TMEM176B (transmembrane protein 176B)
- TOP2A (DNA topoisomerase II alpha)
- TSPAN8 (tetraspanin 8)
- TTC39A (tetratricopeptide repeat domain 39A)
- TXLNA (taxilin alpha)
- TXNRD1 (thioredoxin reductase 1)
- UBE2C (ubiquitin conjugating enzyme E2 C)
- UBE3C (ubiquitin protein ligase E3C)
- UPP1 (uridine phosphorylase 1)
- VAPA (VAMP associated protein A)
- VAPB (VAMP associated protein B and C)
- XBP1 (X-box binding protein 1)
